Folic acid_AN3 CA
Homo sapiens, Harmonizome dataset Tahoe Therapeutics Tahoe 100M Perturbation Atlas

Folic acid perturbation in AN3 CA cell line (Tahoe Therapeutics)

Set type: drug perturbation
Association: gene-drug perturbation associations by differential expression of gene following drug perturbation
Measurement: gene expression by RNA-seq

Increased expression (100):
PDE4D MEST PDE10A IMMP2L THSD4 SEPTIN11 RERE FBXL7 CANX GAPDH ERO1A PRELID2 DOCK1 EEF1A1 DLG1 AGAP1 TSHZ2 DYNC1H1 PDE8A NFAT5 PKM TEAD1 P4HB HIPK2 ZBTB20
ADGRA3 MARCHF6 EYA1 ATP11A TXNRD1 NF1 ENO1 NDRG1 ATP2A2 FAM13A SAMD4A PIK3R1 ITCH TMSB10 MCL1 BCAS3 LRBA AHNAK SMYD3 ZNF148 AFF4 ADAM17 SOBP UBC HSP90B1
SEPTIN7 IBTK FN1 APLP2 BPTF FNDC3B LOC112694756 OGA RPL35A SCD BLTP1 PRKRIP1 RPRD2 FLNB CNNM2 ZFHX3 YAP1 FGFR2 SH3RF1 ANXA2 LINGO2 TTC17 PCCA MYO9A MMAB
NR6A1 PTCH1 PFKFB4 TBL1X ARL15 TTC3 DCAF6 ANO6 DOT1L RABGEF1 BBX ELF2 ABTB2 NCOR2 ATRNL1 TMEM131 TMSB4X FNDC3A DENR SUCO YWHAZ MBNL1 ATP8A1 B3GALNT2 KDM4B

Decreased expression (100):
- VIM (vimentin)
- PRKG1 (protein kinase cGMP-dependent 1)
- CENPF (centromere protein F)
- SOX4 (SRY-box transcription factor 4)
- MKLN1 (muskelin 1)
- CAMTA1 (calmodulin binding transcription activator 1)
- MB21D2 (Mab-21 domain containing 2)
- ZNF292 (zinc finger protein 292)
- RPS6 (ribosomal protein S6)
- PHF3 (PHD finger protein 3)
- RPS19 (ribosomal protein S19)
- PRRC2C (proline rich coiled-coil 2C)
- ZFAND3 (zinc finger AN1-type containing 3)
- RBPJ (recombination signal binding protein for immunoglobulin kappa J region)
- NAP1L1 (nucleosome assembly protein 1 like 1)
- EIF3A (eukaryotic translation initiation factor 3 subunit A)
- HNRNPA2B1 (heterogeneous nuclear ribonucleoprotein A2/B1)
- JMJD1C (jumonji domain containing 1C)
- PHF14 (PHD finger protein 14)
- QKI (QKI, KH domain containing RNA binding)
- MED13L (mediator complex subunit 13L)
- ANKHD1 (ankyrin repeat and KH domain containing 1)
- HNRNPU (heterogeneous nuclear ribonucleoprotein U)
- TPK1 (thiamin pyrophosphokinase 1)
- IGF2 (insulin like growth factor 2)
- UBE2D3 (ubiquitin conjugating enzyme E2 D3)
- DYRK1A (dual specificity tyrosine phosphorylation regulated kinase 1A)
- WAC (WW domain containing adaptor with coiled-coil)
- RPS24 (ribosomal protein S24)
- FXR1 (FMR1 autosomal homolog 1)
- S100A9 (S100 calcium binding protein A9)
- RBM25 (RNA binding motif protein 25)
- RPL26 (ribosomal protein L26)
- CDC73 (cell division cycle 73)
- SRPK2 (SRSF protein kinase 2)
- ITGB1 (integrin subunit beta 1)
- SMC3 (structural maintenance of chromosomes 3)
- PNISR (PNN interacting serine and arginine rich protein)
- GOLGA4 (golgin A4)
- CKAP5 (cytoskeleton associated protein 5)
- IPO7 (importin 7)
- TUT4 (terminal uridylyl transferase 4)
- MAP4K5 (mitogen-activated protein kinase kinase kinase kinase 5)
- HSP90AA1 (heat shock protein 90 alpha family class A member 1)
- ZNF326 (zinc finger protein 326)
- DHX36 (DEAH-box helicase 36)
- YBX1 (Y-box binding protein 1)
- HNRNPM (heterogeneous nuclear ribonucleoprotein M)
- MGP (matrix Gla protein)
- SRSF11 (serine and arginine rich splicing factor 11)
- RPL5 (ribosomal protein L5)
- RPL12 (ribosomal protein L12)
- CBX3 (chromobox 3)
- KIF11 (kinesin family member 11)
- RAB7A (RAB7A, member RAS oncogene family)
- CECR2 (CECR2 histone acetyl-lysine reader)
- SEM1 (SEM1 26S proteasome subunit)
- ZNF827 (zinc finger protein 827)
- FBXW11 (F-box and WD repeat domain containing 11)
- MAP4 (microtubule associated protein 4)
- ATP6V1H (ATPase H+ transporting V1 subunit H)
- ST13 (ST13 Hsp70 interacting protein)
- RSL1D1 (ribosomal L1 domain containing 1)
- HSP90AB1 (heat shock protein 90 alpha family class B member 1)
- RBBP6 (RB binding protein 6, ubiquitin ligase)
- SAMD8 (sterile alpha motif domain containing 8)
- RREB1 (ras responsive element binding protein 1)
- STRN3 (striatin 3)
- EPB41L2 (erythrocyte membrane protein band 4.1 like 2)
- TRAF3 (TNF receptor associated factor 3)
- ANKRD11 (ankyrin repeat domain 11)
- HMGB1 (high mobility group box 1)
- TULP4 (TUB like protein 4)
- ZMIZ1 (zinc finger MIZ-type containing 1)
- ARL6IP1 (ARL6 interacting reticulophagy regulator 1)
- CTNNB1 (catenin beta 1)
- UBE2G1 (ubiquitin conjugating enzyme E2 G1)
- VPS26A (VPS26 retromer complex component A)
- PEG10 (paternally expressed 10)
- TMF1 (TATA element modulatory factor 1)
- ENAH (ENAH actin regulator)
- UBXN4 (UBX domain protein 4)
- RPL11 (ribosomal protein L11)
- FCHSD2 (FCH and double SH3 domains 2)
- TNIP1 (TNFAIP3 interacting protein 1)
- CREBRF (CREB3 regulatory factor)
- DIP2B (DIP2 acetate--CoA ligase B (putative))
- ARL13B (ARF like GTPase 13B)
- ATRN (attractin)
- HNRNPH3 (heterogeneous nuclear ribonucleoprotein H3)
- TOMM20 (translocase of outer mitochondrial membrane 20)
- NUCKS1 (nuclear casein kinase and cyclin dependent kinase substrate 1)
- SET (SET nuclear proto-oncogene)
- G2E3 (G2/M-phase specific E3 ubiquitin protein ligase)
- USP3 (ubiquitin specific peptidase 3)
- ACTN4 (actinin alpha 4)
- GALNT10 (polypeptide N-acetylgalactosaminyltransferase 10)
- GPBP1 (GC-rich promoter binding protein 1)
- DEK (DEK proto-oncogene)
- RPS2 (ribosomal protein S2)
